Gene set: Terfenadine_MIA PaCa-2
Species: Homo sapiens
Database: Harmonizome dataset Tahoe Therapeutics Tahoe 100M Perturbation Atlas
Description: Terfenadine perturbation in MIA PaCa-2 cell line (Tahoe Therapeutics)
Set type: drug perturbation
Association: gene-drug perturbation associations by differential expression of gene following drug perturbation
Measurement: gene expression by RNA-seq

Increased expression (100):
- PSD3 (pleckstrin and Sec7 domain containing 3)
- ERRFI1 (ERBB receptor feedback inhibitor 1)
- MT2A (metallothionein 2A)
- DST (dystonin)
- IMMP2L (inner mitochondrial membrane peptidase subunit 2)
- SERPINE1 (serpin family E member 1)
- EREG (epiregulin)
- FTH1 (ferritin heavy chain 1)
- NFAT5 (nuclear factor of activated T cells 5)
- MT1X (metallothionein 1X)
- MT1E (metallothionein 1E)
- KLF6 (KLF transcription factor 6)
- IL1RAPL1 (interleukin 1 receptor accessory protein like 1)
- PDE10A (phosphodiesterase 10A)
- WWTR1 (WW domain containing transcription regulator 1)
- PTPN12 (protein tyrosine phosphatase non-receptor type 12)
- ERO1A (endoplasmic reticulum oxidoreductase 1 alpha)
- CXCL8 (C-X-C motif chemokine ligand 8)
- CAPRIN2 (caprin family member 2)
- RUNX1 (RUNX family transcription factor 1)
- TM4SF1 (transmembrane 4 L six family member 1)
- RPS12 (ribosomal protein S12)
- GBE1 (1,4-alpha-glucan branching enzyme 1)
- ANGPTL4 (angiopoietin like 4)
- ARHGAP5 (Rho GTPase activating protein 5)
- CD44 (CD44 molecule (IN blood group))
- KMT2E (lysine methyltransferase 2E (inactive))
- BIRC3 (baculoviral IAP repeat containing 3)
- PYGL (glycogen phosphorylase L)
- RACK1 (receptor for activated C kinase 1)
- PGK1 (phosphoglycerate kinase 1)
- NAMPT (nicotinamide phosphoribosyltransferase)
- HMGA1 (high mobility group AT-hook 1)
- TMSB4X (thymosin beta 4 X-linked)
- ASAP1 (ArfGAP with SH3 domain, ankyrin repeat and PH domain 1)
- ADAM17 (ADAM metallopeptidase domain 17)
- ITGB1 (integrin subunit beta 1)
- TSC22D1 (TSC22 domain family member 1)
- SLC4A7 (solute carrier family 4 member 7)
- MACF1 (microtubule actin crosslinking factor 1)
- BNIP3L (BCL2 interacting protein 3 like)
- RPS2 (ribosomal protein S2)
- BCAR3 (BCAR3 adaptor protein, NSP family member)
- JUN (Jun proto-oncogene, AP-1 transcription factor subunit)
- RASSF8 (Ras association domain family member 8)
- MINDY2 (MINDY lysine 48 deubiquitinase 2)
- STAT1 (signal transducer and activator of transcription 1)
- BZW1 (basic leucine zipper and W2 domains 1)
- RTN4 (reticulon 4)
- EMP1 (epithelial membrane protein 1)
- EEF2 (eukaryotic translation elongation factor 2)
- ATP2B4 (ATPase plasma membrane Ca2+ transporting 4)
- EZR (ezrin)
- RAB27B (RAB27B, member RAS oncogene family)
- RIGI (RNA sensor RIG-I)
- HIVEP3 (HIVEP zinc finger 3)
- GPAT3 (glycerol-3-phosphate acyltransferase 3)
- FMNL2 (formin like 2)
- TMEM41B (transmembrane protein 41B)
- HOOK2 (hook microtubule tethering protein 2)
- ZNF292 (zinc finger protein 292)
- ZEB1 (zinc finger E-box binding homeobox 1)
- FOSL1 (FOS like 1, AP-1 transcription factor subunit)
- HSPA9 (heat shock protein family A (Hsp70) member 9)
- RABGEF1 (RAB guanine nucleotide exchange factor 1)
- AREG (amphiregulin)
- PTP4A2 (protein tyrosine phosphatase 4A2)
- SPAG9 (sperm associated antigen 9)
- NPAS2 (neuronal PAS domain protein 2)
- SDK1 (sidekick cell adhesion molecule 1)
- TNFRSF6B (TNF receptor superfamily member 6b)
- F2R (coagulation factor II thrombin receptor)
- SPRY4 (sprouty RTK signaling antagonist 4)
- YBX3 (Y-box binding protein 3)
- IGF2BP3 (insulin like growth factor 2 mRNA binding protein 3)
- HSPA8 (heat shock protein family A (Hsp70) member 8)
- S100A6 (S100 calcium binding protein A6)
- MEF2A (myocyte enhancer factor 2A)
- DNTTIP1 (deoxynucleotidyltransferase terminal interacting protein 1)
- RPL26 (ribosomal protein L26)
- HSP90AB1 (heat shock protein 90 alpha family class B member 1)
- YWHAZ (tyrosine 3-monooxygenase/tryptophan 5-monooxygenase activation protein zeta)
- ZMIZ1 (zinc finger MIZ-type containing 1)
- ZBTB38 (zinc finger and BTB domain containing 38)
- ARRDC3 (arrestin domain containing 3)
- RPL12 (ribosomal protein L12)
- SET (SET nuclear proto-oncogene)
- RERE (arginine-glutamic acid dipeptide repeats)
- SOD2 (superoxide dismutase 2)
- APP (amyloid beta precursor protein)
- TNFRSF10D (TNF receptor superfamily member 10d)
- AMPD3 (adenosine monophosphate deaminase 3)
- RAI1 (retinoic acid induced 1)
- TXNRD1 (thioredoxin reductase 1)
- PRKCE (protein kinase C epsilon)
- RPS8 (ribosomal protein S8)
- TP63 (tumor protein p63)
- YWHAQ (tyrosine 3-monooxygenase/tryptophan 5-monooxygenase activation protein theta)
- VCL (vinculin)
- AGTPBP1 (ATP/GTP binding carboxypeptidase 1)

Decreased expression (100):
PTMA, DLG1, HSP90B1, SRGAP1, TMSB10, ENO2, CENPF, GAPDH, RPS24, POTEF, RPS23, RPS6, VDAC1, CANX, SEMA3C, RPL35A, PTPRF, RPLP2, APOLD1, TOP2A, MAP4, FNDC3B, RPL7A, TIMP2, ANKHD1,
ANKRD11, ALDH7A1, COL5A2, RPS25, UAP1, INTS6, LRPPRC, HERC4, RPL19, ISG15, TP53, COPA, AHNAK, KDM4B, SRGN, RPS10, EGFR, TPI1, WASF2, N4BP2L2, SETX, RPS15, PATJ, RPL31, CAVIN1,
GLG1, RPS11, ZKSCAN1, FNIP1, BRWD1, IFIT2, SYT1, ASH1L, EPB41, AKAP9, CDK12, BPTF, EFNA5, ADGRG6, ANKRD28, SMURF2, HDLBP, IBTK, ITGB4, TBC1D32, HSPB1, RSRC1, RPL38, EXOC4, ATRX,
TPX2, ANKRD50, PDIA5, EHBP1, TBCA, UBR5, FTL, CENPE, DPYD, RPS13, MYO10, PIK3C2A, FRYL, S100A9, ATP1B3, WDR59, NUCKS1, CD109, PCF11, EPHA4, CALR, ZCCHC7, ZC3H13, SHISA5, P4HB
